phensuximide-5097
Homo sapiens, Harmonizome dataset CMAP Signatures of Differentially Expressed Genes for Small Molecules

Set type: small molecule perturbation
Association: gene-small molecule associations by differential expression of gene following small molecule perturbation
Measurement: gene expression by microarray

Increased expression (99):
- A4GALT (alpha 1,4-galactosyltransferase (P1PK blood group))
- AASS (aminoadipate-semialdehyde synthase)
- ACRV1 (acrosomal vesicle protein 1)
- APBA3 (amyloid beta precursor protein binding family A member 3)
- APC (APC regulator of Wnt signaling pathway)
- ASAP3 (ArfGAP with SH3 domain, ankyrin repeat and PH domain 3)
- BMP1 (bone morphogenetic protein 1)
- BRINP2 (BMP/retinoic acid inducible neural specific 2)
- CACNB1 (calcium voltage-gated channel auxiliary subunit beta 1)
- CACNG4 (calcium voltage-gated channel auxiliary subunit gamma 4)
- CASP1 (caspase 1)
- CCL27 (C-C motif chemokine ligand 27)
- CDKAL1 (CDKAL1 threonylcarbamoyladenosine tRNA methylthiotransferase)
- CHD5 (chromodomain helicase DNA binding protein 5)
- CHN2 (chimerin 2)
- CNGB3 (cyclic nucleotide gated channel subunit beta 3)
- COL4A3 (collagen type IV alpha 3 chain)
- CST1 (cystatin SN)
- CTNND2 (catenin delta 2)
- EPHA1 (EPH receptor A1)
- ERN2 (endoplasmic reticulum to nucleus signaling 2)
- FAM120C (family with sequence similarity 120 member C)
- FBXO31 (F-box protein 31)
- FGF18 (fibroblast growth factor 18)
- FOXN2 (forkhead box N2)
- FRMPD1 (FERM and PDZ domain containing 1)
- GLS2 (glutaminase 2)
- GNL3LP1 (G protein nucleolar 3 like pseudogene 1)
- GRIK5 (glutamate ionotropic receptor kainate type subunit 5)
- GRM4 (glutamate metabotropic receptor 4)
- GRTP1 (growth hormone regulated TBC protein 1)
- HRK (harakiri, BCL2 interacting protein)
- HTR1D (5-hydroxytryptamine receptor 1D)
- IL1RN (interleukin 1 receptor antagonist)
- IL2 (interleukin 2)
- IL2RG (interleukin 2 receptor subunit gamma)
- INE1 (inactivation escape 1)
- KANSL3 (KAT8 regulatory NSL complex subunit 3)
- KCTD13 (potassium channel tetramerization domain containing 13)
- KDM8 (lysine demethylase 8 (putative))
- KLHL25 (kelch like family member 25)
- KLHL36 (kelch like family member 36)
- LPAR4 (lysophosphatidic acid receptor 4)
- LRRC1 (leucine rich repeat containing 1)
- LYPLA2P1 (LYPLA2 pseudogene 1)
- MAPRE3 (microtubule associated protein RP/EB family member 3)
- MRC2 (mannose receptor C-type 2)
- MST1 (macrophage stimulating 1)
- NAA80 (N-alpha-acetyltransferase 80, NatH catalytic subunit)
- NDRG2 (NDRG family member 2)
- NFKB2 (nuclear factor kappa B subunit 2)
- NFKBIB (NFKB inhibitor beta)
- NOVA1 (NOVA alternative splicing regulator 1)
- OLFM4 (olfactomedin 4)
- PALM (paralemmin)
- PDE12 (phosphodiesterase 12)
- PDE2A (phosphodiesterase 2A)
- PDZRN3 (PDZ domain containing ring finger 3)
- PFKFB2 (6-phosphofructo-2-kinase/fructose-2,6-biphosphatase 2)
- PIDD1 (p53-induced death domain protein 1)
- PLEKHM2 (pleckstrin homology and RUN domain containing M2)
- PMCHL1 (pro-melanin concentrating hormone like 1 (pseudogene))
- PPP5C (protein phosphatase 5 catalytic subunit)
- PRDM9 (PR/SET domain 9)
- PRKX (protein kinase cAMP-dependent X-linked catalytic subunit)
- PTPRB (protein tyrosine phosphatase receptor type B)
- QTGAL (queuosine-tRNA galactosyltransferase)
- RASSF4 (Ras association domain family member 4)
- RBM12B-AS1 (RBM12B antisense RNA 1)
- RDH8 (retinol dehydrogenase 8)
- RNF39 (ring finger protein 39)
- RPL10 (ribosomal protein L10)
- RUNX1 (RUNX family transcription factor 1)
- SFI1 (SFI1 centrin binding protein)
- SH2D2A (SH2 domain containing 2A)
- SIDT2 (SID1 transmembrane family member 2)
- SLC15A1 (solute carrier family 15 member 1)
- SORBS1 (sorbin and SH3 domain containing 1)
- SPATA2L (spermatogenesis associated 2 like)
- SPRR1A (small proline rich protein 1A)
- SPTAN1 (spectrin alpha, non-erythrocytic 1)
- STARD5 (StAR related lipid transfer domain containing 5)
- TLN2 (talin 2)
- TMEM53 (transmembrane protein 53)
- TNS1 (tensin 1)
- TOM1 (target of myb1 membrane trafficking protein)
- TREX1 (three prime repair exonuclease 1)
- TYMS (thymidylate synthetase)
- URB1 (URB1 ribosome biogenesis factor)
- VEZT (vezatin, adherens junctions transmembrane protein)
- VIPR2 (vasoactive intestinal peptide receptor 2)
- VPS37A (VPS37A subunit of ESCRT-I)
- XDH (xanthine dehydrogenase)
- YIPF4 (Yip1 domain family member 4)
- ZBTB43 (zinc finger and BTB domain containing 43)
- ZFP36L1 (ZFP36 like 1 zinc finger CCCH-type)
- ZNF214 (zinc finger protein 214)
- ZNF268 (zinc finger protein 268)
- ZNF44 (zinc finger protein 44)

Decreased expression (99):
ACADS, ACADSB, ADCY6, ADGRB2, ALS2CL, ANKFY1, ANP32A-IT1, ARHGEF1, ASH1L, BCAS3, BDH1, BTC, C1orf159, C1orf35, CATSPERZ, CCDC25, CENPO, CISH, CLDN11, CLDN8, CNNM4, CRYBB2P1, CWF19L1, CYP27A1, CYP7B1,
EDIL3, ENTPD7, F3, FAM186A, FANCC, FBXL15, FBXO2, FBXO46, FIG4, FRS2, FSTL3, GCNT2, GDAP1, H2AC13, H3C3, HOXC4, HYI, INCENP, IPO8, IPPK, JUNB, KCNN1, KCTD20, KDM5C, KIF13B,
LIME1, LINC00339, LOC257152, LOC390998, LOC730101, LZTR1, MAST3, MBTPS2, MCC, MED31, MFSD6, MMP13, MTERF4, NEAT1, NFKBIL1, NOL10, NOTCH1, OR7E47P, OSGEPL1, PACSIN3, PDK1, PIGQ, PLCD1, POLH, PRR4,
PTK7, PTPRS, QSER1, RBMS3, RNF121, RPL13P5, RPL23AP32, RPP25, RSPH14, RWDD2A, SEC61A2, SFT2D2, SLC17A2, SLC2A8, SNPH, TAGLN3, TRIM25, TRIM45, TUBA3D, ZNF197, ZNF33B, ZNF529, ZNF816, ZNF93
